Organism: Rattus norvegicus
Source: Enrichr library Drug Perturbations from GEO 2014
Set type: genes differentially expressed after treatment with a drug or compound
Resource: http://www.ncbi.nlm.nih.gov/geo/

Up-regulated or higher (178):
Fbxo34, Psat1, Ptf1a, Nucb2, Micos13, Cox6b1, Hba-a2, Ptp4a1, Rpl27a, Podn, Akr1e2, Atp5mk, Serpinf1, Hspb1, H2az1, Dnajb1, Pnliprp1, Hspa1b, Hbbl1, Egr1, Slc35b1, Larp1, Ly6e, Dnaja1, LOC100363838,
Dpep1, Uqcr10, Jun, Akt1, Sar1a, Hsp90aa1, Atp5mc1, Pnlip, Sv2b, Zfp36, Serpini2, Btg1, Slc8a3, Rpl8, Nudt4, CRA, Ndufa3, Mgat4a, Enpp3, Uqcrq, Cd164, Fam111a, Dda1, Romo1, Atf3,
Ins2, Pnliprp2, Retreg1, Mat1a, Vkorc1, Sap30, Ciao1, LOC100360507, Ptprn2, Ppcdc, Klf9, Chac1, Krtcap2, Tmbim6, Oaz1, Slc11a2, Sin3b, Dnajc3, Atp5if1, Hexa, Txn1, Rnaset2, Dad1, Tra2b, Snrpd2,
Odc1, Rgs9, Ybx1, Spint2, Ndufc1, Coxfa4, Snhg11, Ssr4, Ctrl, Gp2, Cnpy2, Hbb-bt, Rpl23, Plekhg2, Polr2l, Cbs, Smim14, LOC100912446, Pecr, Hsph1, Tram1, Tmem147, Cmbl, Ddit4, Smco4,
Tmem97, Ndufs5, Herpud1, Mrps21, Laptm4b, Sdf2l1, Ndufb5, Dynll1, Dbi, Gnmt, Ogg1, Klk1, Tecr, Nppa, Acat1, Rpn2, Cth, Fos, Lurap1l, Ndufa1, Svip, Pcca, Map1lc3a, Ubb, Rps27l,
Rps12, Hspa1a, Nfkbia, Uncx, Igf1, Cdc50a, Prss2, Rtn3, Cuzd1, Litaf, Spink1, Btg2, Slc38a2, Ftl1, Creld2, Bsg, Cpe, Rps26, Lpl, Gpx1, Rpl9, Pim3, Prmt2ip, Stip1, Tgoln2,
Errfi1, Acadsb, Selenok, Slc25a45, Klf15, Cox5b, Hbb-b1, Reep5, mt-Co1, Snx3, Rbm39, Ctrc, Clps, Hint1, Hspd1, Card19, Ctrb1, Rps16, Serf2, Suclg2, Actn1, Abcd1, Erlec1, Sec61g, Selenop,
Pdia6, Myrf, Tm9sf2

Set: ethanol rattus norvegicus gpl341 gse3311 chdir
Study: GSE3311
